Organism: Homo sapiens
Source: CM4AI KOLF21J CRISPRi Gene Perturbation Atlas, Harmonizome

Up-regulated genes (243):
ABCA4, ADGRG4, ADIG, AGBL4, AGFG2, AMBP, AMER3, APOA1, APOBEC3A, APOC4, ARHGAP36, ARMC12, BATF3, BLNK, BTNL2, C1QTNF8, C6orf58, CALHM5, CAMK2A, CBLN2, CBLN3, CCL27, CCN5, CCT5, CD55,
CDH5, CDHR5, CELA1, CHIT1, CHRM4, CHST12, CIMIP2A, CLCNKB, COMP, CRABP1, CREB3L3, CRYBB2, CRYGC, CS, CTDSPL, CXCR5, CXorf65, CYLC2, CYP2C9, CYP3A4, DAD1, DGAT1, DKC1, DNM2, DPH1,
DSG1, DUS2, EBLN1, EHD1, EN1, ERVV-1, EVPLL, EXOSC2, EXTL2, FAM107A, FAM180A, FAM81B, FBXL2, FHL3, FKBP1C, FOXD4, FTO, GAB3, GALNT5, GALNTL5, GATA2, GATA6, GCNT3, GGT6, GH1,
GJA3, GJB5, GLRX3, GPR12, GPR149, GPR179, GPX5, GRHL2, GUCY1A1, GUCY2F, H2BK1, HAO2, HAPLN2, HAS3, HES7, HK3, HMX1, HROB, HSPB6, HTRA4, IFNK, IGF2, IGFBP7, IGSF9, IL10RA,
INHA, INPP5F, INSRR, IPMK, ITGAM, ITIH6, JSRP1, KCNQ5, KCNS1, LEF1, LGALS12, LHB, LHX6, LLGL1, LOC102724877, LRRC4C, LRRC56, LRRC74B, LRRD1, LTC4S, LYST, MECR, MEIS2, MKRN3, MMP20,
MORC1, MOS, MPP4, MRE11, MRPS30, MT1A, MUC7, MYH13, MYLK2, MYMK, MZB1, NBPF12, NDP, NDRG1, NECTIN4, NFE2, NHLRC4, NPIPB8, NRAP, NTRK1, NUDT16, NUTM2D, OPRL1, OR14J1, OR2AG1,
OR2AJ1, OR5B12, OTOS, P2RY6, PDCL2, PDE6C, PGR, PLA2G4E, PMIS2, PNLIPRP3, PNPLA7, POC1B-DUSP6, PODXL, PPP1R11, PPP1R3G, PRAP1, PRG4, PROP1, PRPH, PSEN1, PTBP3, PTH1R, RASSF10, RBMXL2, RFC2,
RHEX, RNF139, S100B, SAA1, SERINC1, SERPINB11, SERPINB5, SHE, SIX2, SLC22A24, SLC25A1, SLC2A6, SLC35D3, SLC39A6, SLC7A4, SMPD4, SNRPC, SPDYE21, SPINK6, SPINK9, SPRR3, SQOR, SRD5A2, SRL, ST6GALNAC2,
STAT1, STK26, SUDS3, SVOP, TAFA3, TAL1, TANC1, TAP2, TAS1R1, TAS2R50, TBC1D3L, TBCC, TBX10, TBX3, TBX6, TBXT, TCEAL9, TCF24, TCFL5, TECRL, TEX13C, TEX48, TMC2, TMEM132C, TMIGD1,
TNPO1, TOMM5, TPH1, UBALD2, UGT2B4, UNC45B, USH1G, UTP3, VCPKMT, VRK2, WFDC6, WNT16, WNT2, XCL1, ZC3H12D, ZNF423, ZNF649, ZNF852

Silenced gene: AHRR
